Genes Down-Regulated In Genes Changed In HDACi 4B Vs Vehicle Treated Healthy Donor Blood Cells GSE30933
Mus musculus, Enrichr library HDSigDB Mouse 2021

Study: GSE30933
Set type: gene signatures collected for Huntington's disease research
Resource: https://www.hdinhd.org/

Genes (350):
Abhd16a Abitram Acly Aco2 Acox1 Acp2 Acsl5 Actb Acy1 Adck1 Adi1 Afg3l2 Agmat Ahsa1 Aldh6a1 Alg1 Alg13 Alg14 Alg8 Alyreffm7 Ankhd1 Ap1b1 Ap5s1 Apex2 Apobr
Apol6 Arfgef2 Arhgap30 Armc10 Armc6 Arsb Atf5 Atg7 Atl3 Atp2a2 Atp6v1f B9d2 Banf1 Blnk Bmp2k Borcs7 Bpnt2 Brms1 Btk C1qbp Cacybp Canx Capn1 Ccdc34 Ccl2
Ccnl2 Ccnyl1 Cd84 Cdkal1 Cenps Cep152 Cetn2 Cgas Chchd4 Chmp2a Clasp2 Cnih1 Cnot9 Cnpy3 Coa4 Cog7 Commd1 Comt Coprs Cops7a Coq2 Cox8a Cpsf2 Crtap Cxcl12
Cyb5d1 Cyc1 Ddt Ddx47 Defa31 Desi1 Dhrs4 Dimt1 Dmac2l Dnaja4 Dnajb12 Dnajc25 Dnajc3 Dnm1l Dnpep Dnph1 Dph2 Dpp3 Dus3l Ears2 Ebna1bp2 Ecd Eef2kmt Eif2b3 Eif4e2
Elovl1 Enc1 Endog Epc1 Ercc1 Esr1 Fam174a Fasn Fbn2 Fbxo6 Fcrl1 Fermt3 Fez2 Ficd Fkbp2 Frmd3 Fuom G6pc3 Galk2 Gart Gatb Gbe1 Ggct Gimap6 Gimap8
Git2 Gmppb Gnl3l Gosr2 Gpatch4 Gpr137 Gpr84 Grwd1 Gtf2h3 Gtf2ird2 Gtf3c6 Gucd1 Guf1 Hamp2 Haus4 Hdgf Heatr1 Hint3 Hip1 Hmbs Hps1 Hsph1 Hvcn1 Icam1 Il12rb1
Il27ra Ilf3 Ipo4 Iqcg Itfg2 Itpa Itpr2 Jade2 Kcnk13 Kmo Knop1 Lactb Lair1 Lancl2 Lars2 Letm1 Lgals9 Lins1 Lrrc41 Lsm12 Lst1 Lypla1 Lyrm2 Maged2 Man2b2
Map3k20 Mapk13 Mcrip2 Me2 Med8 Mgll Micos13 Mipep Mkks Mlec Mmp25 Mob3c Mpdu1 Mphosph6 Mr1 Mrpl15 Mrpl24 Mrpl27 Mrpl54 Mrps7 Mrto4 Mthfd1l Mydgf Myo7a Naaa
Naca Nagpa Nat10 Nbn Ncf1 Ndufa9 Nln Nog Nomo1 Nop16 Nr1h3 Nr2c2ap Nras Nrp1 Nsdhl Nupr1 Odc1 Osgin1 Ostc Pak1ip1 Parvb Pbp2 Pcbd1 Pccb Pck2
Pde12 Pdia4 Pdia6 Pdpk1 Pemt Pes1 Pex10 Pfas Pgam1 Pgls Phactr1 Pigw Plk4 Plod1 Plod3 Plpp5 Pmm2 Poglut3 Polr1c Prdx3 Prxl2a Prxl2c Psen2 Psma1 Psmb10
Psmb5 Ptpn2 Ptrh1 Ptrhd1 Pvrig Rabl3 Rad51ap1 Ralb Rarres1 Rasgrp3 Rb1 Rbm28 Rbm3 Rbm4b Rbmx Rbmxl1 Rcn1 Resf1 Rit1 Rnasel Rnh1 Rpl26 Rps21 Rrm2 Rrp12
Rrp15 Rrp9 Rsu1 Rtp4 Scarb1 Scimp Sec22c Selenos Sfxn4 Sgpl1 Sidt2 Slc1a3 Slc25a14 Slc2a8 Slc2a9 Slc35b1 Slc3a2 Slc52a2 Slc5a6 Slc6a6 Sntb1 Snu13 Snx5 Snx8 Spag7
Spcs2 Spcs3 Spib Spryd4 Sqstm1 Srfbp1 Srm Srpk2 Srprb St3gal5 Steap3 Susd1 Suv39h1 Tapbpl Tedc1 Thoc6 Tia1 Tmem192 Tmem268 Tnfrsf14 Tnfrsf17 Tnfsf13 Tomm40 Tor3a Tpcn2
Trmt2b Trpv2 Tsen2 Tspan4 Ttc27 Ttf2 Tuba1a Tuba1b Tubb4b Tubb6 Tysnd1 Uba7 Ubfd1 Ufc1 Urb2 Urm1 Utp14a Wac Wdr12 Wdr4 Ybx1 Ywhab Zbtb3 Zcwpw1 Zdhhc24
